BRD-K08799216_pelitinib_MCF10A_24_h_3.33_um
Homo sapiens, Harmonizome dataset LINCS L1000 CMAP Signatures of Differentially Expressed Genes for Small Molecules

Set type: small molecule perturbation
Association: gene-small molecule associations by differential expression of gene following small molecule perturbation
Measurement: gene expression by L1000 assay

Increased expression (154):
1060P11.3 ABHD4 ACKR3 ACTA2 AKR1B10 AKR1C1 AKR1C2 AKR1C3 ALDH1A1 ALDH3A1 ANXA4 APOD AQP3 ASNS ASPN ATF3 ATF4 BCAS3 BCL6 BLVRB BTG1 C1R C1RL C1S CAPN1
CBLB CBS CCPG1 CDKN1A CEACAM5 CEACAM6 CFB CFD CLU COL21A1 CRYAB CTSD CYP4B1 DCN DEFB1 DEPTOR DNASE2 EFHC1 EFNA1 EGFL6 ELF1 ELF3 FBLN1 FGB FGG
FMO2 GAA GATA3 GCLC GLUL GPM6B GPNMB GPX2 GRB10 GSN GUSBP3 H2AC6 H2BC5 HMOX1 HPGD HSPB8 IDO1 IDS IFI27 IFITM1 JUND KLF4 KLHL24 KRT15 KRT19
KRT4 KRT8 LAMP2 LOX MAN1A1 MAOA MAP1B METRN MME MUC1 MXRA5 NAV2 NBPF10 NEAT1 NEBL NMRK1 NOTCH3 NPEPL1 NQO1 NUPR1 OGT ORAI3 P4HTM PAM PCK2
PDCD4 PHF20 PHGDH PIK3C2B PIK3IP1 PIK3R1 PIR PLAAT4 PLCB1 PLEKHB1 PLPP2 PLPP3 PNRC1 PPL PYCR1 RAB25 RARRES1 RASGRP1 RCN1 RIPOR2 RUNX1T1 SCNN1A SCPEP1 SELENBP1 SEMA3G
SH3YL1 SLC16A7 SLC6A8 SLC7A1 SLC7A11 SLC7A7 SPP1 STC2 STK38L SULF1 SULT1A1 SVEP1 SYBU SYNE2 TACC2 TCIM TFPI TMEM47 TNS1 TPD52L1 TRIM16 TRIM29 TSC22D3 TSKU UGT2B28
VWF WDTC1 YPEL5 ZNF165

Decreased expression (131):
- ABCE1 (ATP binding cassette subfamily E member 1)
- ANP32E (acidic nuclear phosphoprotein 32 family member E)
- ANPEP (alanyl aminopeptidase, membrane)
- ANXA3 (annexin A3)
- ASF1B (anti-silencing function 1B histone chaperone)
- ASPM (assembly factor for spindle microtubules)
- ATAD2 (ATPase family AAA domain containing 2)
- AURKA (aurora kinase A)
- AURKB (aurora kinase B)
- BIRC5 (baculoviral IAP repeat containing 5)
- BUB1 (BUB1 mitotic checkpoint serine/threonine kinase)
- BZW1 (basic leucine zipper and W2 domains 1)
- CCN1 (cellular communication network factor 1)
- CCNA2 (cyclin A2)
- CCND1 (cyclin D1)
- CCNF (cyclin F)
- CD24 (CD24 molecule)
- CDC20 (cell division cycle 20)
- CDC25A (cell division cycle 25A)
- CDC6 (cell division cycle 6)
- CDCA3 (cell division cycle associated 3)
- CDCA4 (cell division cycle associated 4)
- CDK1 (cyclin dependent kinase 1)
- CENPA (centromere protein A)
- CENPU (centromere protein U)
- CEP55 (centrosomal protein 55)
- CSE1L (chromosome segregation 1 like)
- DBF4 (DBF4-CDC7 kinase regulatory subunit)
- DCK (deoxycytidine kinase)
- DHFR (dihydrofolate reductase)
- DLGAP5 (DLG associated protein 5)
- DNAJC9 (DnaJ heat shock protein family (Hsp40) member C9)
- DONSON (DNA replication fork stabilization factor DONSON)
- DTL (denticleless E3 ubiquitin protein ligase adapter)
- DUSP4 (dual specificity phosphatase 4)
- DUSP6 (dual specificity phosphatase 6)
- ECI2 (enoyl-CoA delta isomerase 2)
- ENC1 (ectodermal-neural cortex 1)
- EREG (epiregulin)
- EXOSC2 (exosome component 2)
- EZH2 (enhancer of zeste 2 polycomb repressive complex 2 subunit)
- FANCG (FA complementation group G)
- FEN1 (flap structure-specific endonuclease 1)
- FOSL1 (FOS like 1, AP-1 transcription factor subunit)
- GAL (galanin and GMAP prepropeptide)
- GINS1 (GINS complex subunit 1)
- GINS2 (GINS complex subunit 2)
- GTSE1 (G2 and S-phase expressed 1)
- HBEGF (heparin binding EGF like growth factor)
- HHEX (hematopoietically expressed homeobox)
- HJURP (Holliday junction recognition protein)
- HMGA2 (high mobility group AT-hook 2)
- HMGB2 (high mobility group box 2)
- IFRD2 (interferon related developmental regulator 2)
- KIF18B (kinesin family member 18B)
- KIF20A (kinesin family member 20A)
- LBR (lamin B receptor)
- LIG1 (DNA ligase 1)
- LIPG (lipase G, endothelial type)
- MAD2L1 (mitotic arrest deficient 2 like 1)
- MAMLD1 (mastermind like domain containing 1)
- MAP4K4 (mitogen-activated protein kinase kinase kinase kinase 4)
- MARCKSL1 (MARCKS like 1)
- MCM10 (minichromosome maintenance 10 replication initiation factor)
- MCM2 (minichromosome maintenance complex component 2)
- MCM3 (minichromosome maintenance complex component 3)
- MCM4 (minichromosome maintenance complex component 4)
- MCM5 (minichromosome maintenance complex component 5)
- MCM6 (minichromosome maintenance complex component 6)
- MCM7 (minichromosome maintenance complex component 7)
- MELK (maternal embryonic leucine zipper kinase)
- MTF2 (metal response element binding transcription factor 2)
- MYBL1 (MYB proto-oncogene like 1)
- MYBL2 (MYB proto-oncogene like 2)
- NAV3 (neuron navigator 3)
- NCAPG (non-SMC condensin I complex subunit G)
- NEFH (neurofilament heavy chain)
- NPY (neuropeptide Y)
- NRG1 (neuregulin 1)
- NT5E (5'-nucleotidase ecto)
- PAICS (phosphoribosylaminoimidazole carboxylase and phosphoribosylaminoimidazolesuccinocarboxamide synthase)
- PARP2 (poly(ADP-ribose) polymerase 2)
- PBK (PDZ binding kinase)
- PCNA (proliferating cell nuclear antigen)
- PHLDA1 (pleckstrin homology like domain family A member 1)
- PHLDA2 (pleckstrin homology like domain family A member 2)
- PLAT (plasminogen activator, tissue type)
- PLEK2 (pleckstrin 2)
- PLK1 (polo like kinase 1)
- PNP (purine nucleoside phosphorylase)
- PPIF (peptidylprolyl isomerase F)
- PRC1 (protein regulator of cytokinesis 1)
- PRSS2 (serine protease 2)
- PTMA (prothymosin alpha)
- RAC2 (Rac family small GTPase 2)
- RACGAP1 (Rac GTPase activating protein 1)
- RANBP1 (RAN binding protein 1)
- RFC2 (replication factor C subunit 2)
- RFC3 (replication factor C subunit 3)
- RFC5 (replication factor C subunit 5)
- RRM1 (ribonucleotide reductase catalytic subunit M1)
- RRM2 (ribonucleotide reductase regulatory subunit M2)
- SERPINE2 (serpin family E member 2)
- SHCBP1 (SHC binding and spindle associated 1)
- SIGMAR1 (sigma receptor chaperone 1)
- SMC4 (structural maintenance of chromosomes 4)
- SNRNP25 (small nuclear ribonucleoprotein U11/U12 subunit 25)
- SNRPB (small nuclear ribonucleoprotein polypeptides B and B1)
- SOX9 (SRY-box transcription factor 9)
- SPDL1 (spindle apparatus coiled-coil protein 1)
- SPON1 (spondin 1)
- SRM (spermidine synthase)
- STMN1 (stathmin 1)
- TACC3 (transforming acidic coiled-coil containing protein 3)
- THBS1 (thrombospondin 1)
- TMEM97 (transmembrane protein 97)
- TMPO (thymopoietin)
- TOP2A (DNA topoisomerase II alpha)
- TPX2 (TPX2 microtubule nucleation factor)
- TRIB2 (tribbles pseudokinase 2)
- TRIP13 (thyroid hormone receptor interactor 13)
- TUBB (tubulin beta class I)
- TUBB4B (tubulin beta 4B class IVb)
- TUBB6 (tubulin beta 6 class V)
- TYMS (thymidylate synthetase)
- UBE2C (ubiquitin conjugating enzyme E2 C)
- UBE2S (ubiquitin conjugating enzyme E2 S)
- UGCG (UDP-glucose ceramide glucosyltransferase)
- UPP1 (uridine phosphorylase 1)
- VRK1 (VRK serine/threonine kinase 1)
- ZWINT (ZW10 interacting kinetochore protein)
